Gene list: Engineering Histone-Recognition Revealing Chromosomal GSE57575 3
Species: Mus musculus
Database: Enrichr library RNAseq Automatic GEO Signatures Mouse
Study: GSE57575
Set type: genes differentially expressed between conditions of a GEO RNA-seq study

Up-regulated or higher (250):
Pitx2, Scml2, Ushbp1, Pcdhac2, Cdh2, Aard, Ak4, Pnma6e, H2bw2, Bend2, Xlr5c, Yes1, Tmem132e, Fstl5, Magea2, Bmpr1b, Cd84, RP23-35L23.3, Ugt8a, Igbp1b, Nkx2-4, AU022751, Ccdc152, Gm14300, Satb2,
Pramel3b, Gm10182, Urgcp, Zic2, Sema3c, Bmi1, Rhox1, Gm26920, Grhl3, Pla2g7, Gm41, Fsip2l, Pmaip1, Nckap1l, Nrp2, Epha7, Nxt2, Fgf13, Tpbg, Hoxd9, Ndn, Cst3, Tktl2, Irx2, Fetub,
Nudt10, Gm11800, Jag1, Pax6, Zfp708, Pramel3a, Dppa3, Nxf3, Klhl13, Rims1, Cox7b2, Rps27a-ps2, Nr2f1, Snx25, Vopp1, Vim, Heph, Hhip, Xlr3c, Plcl2, Usp9y, Pde3b, Nxf2, Abcb11, Npy,
Skida1, Macroh2a1, Fthl17c, Prickle1, Luzp4, Magea13, Gm5699, Pramel3c, Ptprd, Zhx1, Fut9, Efhc2, GM43337, Rhox2a, Idh1, Prss50, Tlx3, Tm9sf5, Neto2, Gm773, Nr3c2, Mme, Meis2, Ppp2r2c, Obi1,
Rhox2b, Cd19, Nab2, Notum, Gm14569, Nefh, St8sia6, Zfp800, Cnga4, Alcam, Aga, Elavl2, Alox12e, Marveld2, Slc27a2, Hecw2, Magea6, Ott, Lmx1b, Magea9, Arl14epl, Gm9755, Herc6, Ptgs2, Pramel3d,
1700013H16Rik, Magea3, Hmgn2, Atp6v1h, Cxxc4, Spic, Rhox2c, Taf9b, Dnajb9, Nudt11, Rhox4a, Hmgb3, Minar2, Dazl, Hsf3, Pou4f1, Cavin3, Tfap2c, B3gat1, Nol4, Ccdc71l, Ctcfl, Xlr4c, Grin1, Sall3,
Foxg1, Kcnh8, Stra8, Zc3hav1, Gm15085, Zic5, Magea10, Cnksr2, Nat2, Pcdh19, Lonrf3, Fthl17d, Mageb2, Hormad1, Zfp711, Rhox2d, Gm904, Aqp3, Tuba3b, Lrrk2, Pramel31, Chmp1b2, Slit2, Kctd12, Cadps2,
Zfpm2, Cttnbp2, Gm6207, Ube3d, Bche, Cphx1, Trh, Gpc3, Gm6215, Magea14, Ct55, Kitl, Gm21033, Pramel3e, Gtsf1, Rhox2h, Dcdc2a, Greb1l, Rpl15-ps3, Mpped2, Slc5a1, Magea8, Mageb10-ps, Gpat2, Tex13b,
Gm44503, Hs6st2, Rhox2g, Dcaf12l1, Slc33a1, Dcaf8l, Edn1, Pof1b, Fgfbp1, Atp10a, Slc15a1, Me1, Akr1cl, Tmem92, Mobp, Map3k15, Foxc1, Rnf217, Sox21, Twist1, Fbxo15, Tex16, Pdha2, Nes, Bhlhe22,
Sox3, Asz1, G430049J08Rik, Slc39a6, Trpd52l3, Cited1, Arsj, Magea5, Gm14176, A930004D18Rik, Ube2l6, Slco4c1, Fn1, Dmrta2, Sdc4, Wdr20rt, Cacna2d1, Nlrp4c, Magea4, Mageb6-ps, Glis3, Usp26, Zbtb10, Serpinb9b, Ctnnd2

Down-regulated or lower (250):
Arhgef19, Aspg, Myo1g, Fkbp10, Srl, Sp110, Ltbp3, H2-Q6, Tjp3, Ctsh, Crybg2, Camk2a, Cpne7, Lypd5, Coro2b, Chd5, Col4a2, Srgn, Mvp, Alpk3, Nrap, Hes2, Arhgap8, Ubap1l, Ky,
Aatk, Lmna, Ehbp1l1, Atxn7l1, Aqp5, Clu, Nos3, Slc5a11, Spock2, Ptpru, Rab15, Cphx1, Ank1, Arvcf, Fdxr, Teddm3, Vwa2, Gdpd5, Pck2, Unc45b, Kndc1, Slc13a5, Synj2, Myh6, Calml4,
Ttc7, Apobec1, Vwa3b, Slc29a3, Litaf, Irf8, Gm20431, Gfap, Ggt1, Epx, Acvrl1, Itgb4, Map7d3, Ankrd1, Kcnab2, Atp2a3, Crocc2, Acap1, Abcc8, Lama1, Pde9a, Qprt, Usp2, Aqp6, Aldh18a1,
Chst11, Acacb, Tspoap1, Myo15b, Insyn2b, Oas3, Tbc1d16, Abca7, Gm8038, Wdr86, Ccdc60, Scara3, Myo7a, Tmem44, Kif26a, Aldh3b1, Amn, Tcp11, Kif17, Wdr90, Padi3, Hspa12a, Rap1gap, Stra6l, Hdac7,
Fbxo17, Odad1, Pak6, Cdh23, Hnf1a, Il27ra, Hkdc1, Bcat2, Obscn, Gramd4, Creb3l3, Ptgis, Rims4, Atp1a3, Pdgfrb, Plcd1, Tmem179, Plppr2, Timp2, Col6a6, Inf2, Syne2, Tns4, Optn, Coro2a,
Treml2, Pitpnc1, Arhgef10, Niban1, P3h4, Mtss1, Capn2, Myh14, Top1mt, Sez6l, Trim63, Plekha6, Ppfia4, Scarf1, Trim29, Plch2, Adcy6, Drc7, Igsf21, Pld2, Phc1, Prrx2, Dlx4, Tmem82, Mn1,
Ccdc40, Lrrfip1, Parvb, Synpo, Pou2f3, Foxj1, Zfp385c, Rbmyf7, Fgd5, Slc22a7, Ramp3, Epha8, Zmynd15, Hlcs, Dnai2, Crocc, Sytl1, Slc9a5, Cgn, Obox4-ps28, Col26a1, Prkn, Atf3, Lrrc3, Kif21b,
Spata31d1b, Evpl, Slc41a3, Col4a1, Slc6a1, Pfkm, Smt3h2-ps4, Rbfox3, Gm14388, Slc45a1, Arhgef16, Pitpnm1, Helz2, Slc23a1, Tdrd1, Mip, Nphp4, Nnat, Tmprss13, Adgrb1, Ubash3a, Pola2, Celsr1, Gna14, RP24-77E13.4,
Dmrtb1, Sult5a1, Ece1, Cux2, Hopx, Dnah10, Ampd3, Cntn2, Abca4, Naprt, Apol8, Dlec1, Nlrp6, F2r, Vill, Cubn, Hap1, Arhgap45, Sack1f, Mdfi, Cbs, Selenon, Slco2a1, Rps6ka2, Dab2,
Kdelr3, Catip, Katnip, Cxcl16, Dnmt3a, Pde4c, Rbbp8nl, Bdh2, Padi2, Spata31d1a, Gata4, Fam13c, Cisd3, Atp2c2, Nkx6-3, Nfatc2, Ctdspl, Tmprss6, Ccdc88b, Nlrp5-ps, Slc4a8, Dnah2, Kifc3, Capn1, Slc9b2
